# CPC003 PC3 6H-flumethasone-10.0

Organism: Homo sapiens
Source: Enrichr library LINCS L1000 Chem Pert
Set type: genes differentially expressed after treatment with a drug or compound
Resource: https://clue.io/

Up-regulated or higher (10):
- AP1M2 (adaptor related protein complex 1 subunit mu 2)
- ASGR2 (asialoglycoprotein receptor 2)
- ATP2B2 (ATPase plasma membrane Ca2+ transporting 2)
- FAM131B (family with sequence similarity 131 member B)
- HAB1
- HLTF (helicase like transcription factor)
- NMT1 (N-myristoyltransferase 1)
- OPLAH (5-oxoprolinase, ATP-hydrolysing)
- PCM1 (pericentriolar material 1)
- POLD4 (DNA polymerase delta 4, accessory subunit)

Down-regulated or lower (15):
ATF1, ATG13, ATXN10, BMP15, CAPRIN1, DMWD, DR1, HNRNPH3, IQGAP1, IREB2, IRF1, NR0B2, NRG1, NTRK2, YME1L1
